Organism: Mus musculus
Source: Enrichr library HDSigDB Mouse 2021
Set type: gene signatures collected for Huntington's disease research
Resource: https://www.hdinhd.org/

Genes (770):
Abca13, Abca7, Abhd14b, Acadm, Acd, Acot1, Acot7, Acsl5, Actr10, Acy3, Adam9, Add3, Adi1, Adk, Adnp, Adprh, Afmid, Agpat3, Agtrap, Ahi1, Ahsa1, Aida, Aip, Akr1a1, Akr1b7,
Alg2, Anln, Ano10, Anp32e, Antkmt, Anxa2, Anxa4, Anxa5, Apobec1, Apoc1, Apod, Aqp4, Arhgap25, Arhgap6, Arid5b, Arl11, Arl5a, Armc9, Armcx1, Armcx5, Arpc1b, Arrdc1, Arsb, Aspg, Atad1,
Atat1, Atf5, Atic, Atn1, Atp6ap1, Atp6ap2, Atp6v1c1, AW551984, B2m, Bcap31, Bcas1, Bckdhb, Bdh2, Bex1, Bhlhe22, Blcap, Bmi1, Bmp4, Bnip2, Brcc3, Brd9, Brinp3, Brox, Bscl2, Btg3,
Btk, C1qa, C1qc, C4b, Capg, Capn5, Carhsp1, Carnmt1, Casp1, Cblc, Cbx8, Ccdc88a, Ccl3, Ccl4, Ccs, Cct7, Cct8, Cd14, Cd151, Cd52, Cd63, Cd74, Cd82, Cd84, Cdc37l1,
Cdc5lrt1, Cdh2, Cdk14, Cdkn1c, Cdr2, Cebpb, Cela1, Cenpl, Cenpn, Cers2, Cers4, Cfap206, Ch25h, Chkb, Chmp2a, Chuk, Ciao2b, Cirsr, Cldnd1, Clec7a, Clic4, Cln3, Clp1, Cmc2, Cnih1,
Cntnap2, Col16a1, Colgalt2, Copg1, Coq7, Coro1a, Cotl1, Cox16, Cox19, Cox20, Cox5a, Cox7a2, Crkl, Csf1, Csf1r, Csf3r, Csnk1d, Cst7, Ctf1, Ctse, Ctsh, Ctss, Ctsz, Cuedc2, Cuta,
Cxcl16, Cyb5a, Cyb5r1, Cyb5r2, Cyb5r3, Cyba, Dbi, Dctn2, Dcx, Ddr1, Ddt, Ddx21, Dgka, Dhrs1, Dhrs7, Dhx15, Dhx36, Dhx57, Dido1, Dld, Dleu7, Dlx2, Dnajc15, Dph3, Dpy30,
Dsp, Dstn, Dtd1, Dus1l, Dusp16, Dyrk1b, Ebpl, Echdc2, Eci3, Eed, Eef1b2, Efcab14, Egln3, Eif2ak2, Eif3a, Eif3i, Eif4ebp1, Elf1, Elmo1, Elp2, Emc1, Emilin2, Emp1, En2, Enpp1,
Enpp6, Ensa, Entpd5, Eola1, Epc1, Epm2aip1, Ercc3, Ercc8, Etfa, Etfdh, Evi2a, Faah, Faf1, Fah, Fahd2a, Fam185a, Fam3c, Fam50a, Fbl, Fbxl5, Fbxw8, Fcf1, Fcgr2b, Fchsd1, Fgf1,
Fgr, Fip1l1, Fkbp11, Fkbp14, Flcn, Flot1, Flot2, Fmc1, Fnta, Fstl5, Fubp3, Gap43, Gapdhrt2, Gca, Gdi1, Gfap, Ggact, Ginm1, Gkap1, Glb1, Gm2a, Gnai2, Gnaq, Gnas, Gng11,
Gnl3l, Gns, Golm2, Gosr1, Got1, Gpm6a, Gpr108, Gpr84, Gpr85, Gprasp1, Gprin1, Gpx8, Grb14, Grn, Gsdmd, Gspt2, Gsto1, Gtf3c6, Gusb, H2ac21, Hadhb, Hap1, Hdac1, Herc4, Hexa,
Hexb, Hexim1, Hibadh, Hint1, Hk2, Hmgn5, Hnrnpc, Hnrnph2, Hoxc11, Hoxc6, Hps6, Hrh2, Hsd3b7, Hsp90aa1, Hsp90ab1, Hspa2, Hspa4l, Hspa8, Hspb6, Hspd1, Ids, Ifi27l2b, Ifit2, Ifitm2, Ifngr2,
Ift52, Igsf3, Ik, Ikzf5, Il4i1, Imp3, Inhbb, Insig2, Insm1, Insyn2b, Irf2, Irf3, Irf5, Irf8, Irf9, Irx5, Iscu, Itgb4, Itgb5, Jak1, Jkamp, Jmjd6, Kank1, Kazald1, Kctd10,
Kdm4c, Kif1b, Klc1, Klc4, Klhl6, Krcc1, Krit1, Krr1, Lama2, Lamp2, Laptm4b, Laptm5, Leng1, Lgals3, Lgals3bp, Lgals8, Lhfpl2, Lima1, Lrig3, Lrp11, Lrrc41, Lrrn3, Ltk, Luc7l3, Lurap1l,
Ly6e, Ly6h, Ly86, Lyar, Lypla2, Lysmd2, Lyzl4, Lzts2, Macrod1, Maged1, Maged2, Magi1, Man1b1, Man2b1, Man2b2, Mapda, Mapkapk2, Mapre1, Marchf6, Marcks, Marcksl1, Mat2a, Matn4, Matr3, Max,
Mcl1, Mdh1, Mecp2, Med1, Med7, Mgarp, Micu2, Mif4gd, Miga2, Mindy1, Mindy3, Mkln1, Mmab, Mmp2, Mns1, Mogat2, Morf4l1, Mospd1, Mpdz, Mro, Mrpl22, Mrpl24, Mrpl48, Mrpl49, Msrb1,
Msrb2, Mterf3, Mtmr1, Myd88, Myl12b, Myl6b, Myo1f, Myo6, Myzap, N4bp2, N4bp2l1, Nagk, Nap1l3, Nap1l5, Ncbp2, Nde1, Ndn, Ndufc2, Nelfb, Net1, Nfatc1, Nfe2l3, Nfib, Nfs1, Nfya,
Nfyc, Nhlrc2, Nicn1, Nkx2-2, Nkx6-1, Nmt1, Nod1, Nol3, Nol4, Nono, Nop14, Npc2, Npdc1, Npm3, Npr2, Nr2f1, Nrn1, Nt5c, Nucb1, Nudt12, Nudt19, Nup133, Nxpe4, Nxt2, Olig1,
Onecut2, Oprl1, Os9, Oser1, Osmr, Otud7b, P2rx4, P2ry6, Pabpc1, Pafah1b1, Pafah1b3, Paox, Parva, Pbxip1, Pcbd2, Pcdh10, Pcdhb19, Pcdhb2, Pcdhb20, Pcdhb3, Pcdhb7, Pced1a, Pcf11, Pcna, Pcolce2,
Pcyt1b, Pdhb, Pdia3, Pdik1l, Pex11b, Pex14, Pfn2, Pgrmc1, Phactr4, Phax, Phldb1, Pid1, Plau, Plcd4, Plcg2, Pld4, Plekhb1, Plpbp, Plppr2, Pmm2, Pmpcb, Pms2, Pnma3, Poglut1, Polr1f,
Polr3k, Pon2, Pon3, Pou4f1, Ppfibp2, Ppl, Ppp1r26, Ppp2r5c, Ppp4r3b, Ppp6r3, Prcp, Prdx4, Prelp, Prkar1b, Prkd3, Prmt2, Pros1, Prox1, Prpf3, Prpf40a, Prr13, Prrc1, Psd2, Psma3, Psmb10,
Psmc4, Psme1, Ptbp1, Ptgs1, Ptpdc1, Ptpra, Ptpre, Ptprr, Pxdc1, Qpct, Rab29, Rab5c, Rab6a, Ranbp1, Rangap1, Rap1b, Rasgrf1, Rassf4, Rb1, Rbbp6, Rbm11, Rbm43, Rbm4b, Rbms2, Rbx1,
Rcan3, Rdh12, Rdh14, Rdm1, Rell1, Renbp, Rev3l, Rftn2, Rgmb, Rgs1, Rhoj, Rin2, Riok1, Rlim, Rmdn3, Rnasek, Rngtt, Rnpep, Romo1, Rpl10-ps3, Rpl13a, Rpl22, Rpl23, Rpl39, Rprd1b,
Rprm, Rps3, Rsrc2, Rtl8a, S100a1, S100a11, S100a13, S100a6, S100b, Samd14, Samsn1, Samtor, Sap30, Saraf, Sat1, Sat2, Satb1, Sav1, Scamp2, Sccpdh, Schip1, Sec11c, Sec13, Sec61a2, Sec61b,
Sec61g, Selenon, Sephs1, Serinc1, Serping1, Setd1b, Sh3bgrl, Sh3glb1, Sh3yl1, Shc1, Sirt1, Sirt2, Skap2, Slain2, Slamf9, Slc11a1, Slc12a5, Slc14a1, Slc25a38, Slc25a5, Slc39a6, Slc44a1, Slc45a3, Slc46a1, Slc4a2,
Slc5a6, Slitrk6, Smad1, Smarca1, Smim1, Smoc1, Smpd1, Smu1, Smyd4, Snap23, Snrnp25, Snrpb, Snx10, Snx16, Soat1, Socs3, Sphk2, Spp1, Sprr3, Sri, Srp9, Ss18, Ssr4, Stam2, Stambpl1,
Stat1, Stat3, Stip1, Stmn2, Strip1, Stx18, Sumo2, Sv2a, Syn1, Syp, Sytl2, Szrd1, Tada2a, Taf9b, Tagap, Tax1bp3, Tbca, Tbcb, Tbxas1, Tceal1, Tceal3, Tceanc2, Tcerg1, Tcf12, Tcp1,
Terf2, Tex261, Tex9, Tgfb1i1, Thbs2, Timp1, Tjp2, Tlr2, Tmcc3, Tmed3, Tmed4, Tmed8, Tmem126b, Tmem130, Tmem150a, Tmem176b, Tmem184c, Tmem253, Tmem42, Tmem43, Tmem68, Tmem91, Tmem9b, Tmsb10, Tmsb4x,
Tmub1, Tmx4, Tnfrsf13c, Toe1, Tor3a, Tpm3, Tpm4, Tpmt, Tra2a, Traf6, Tram1, Trappc3, Trem2, Trim3, Trip12, Trmt2b, Trpc4, Trub2, Tsen15, Tsn, Tspan14, Tspan6, Tspo, Ttc3, Tuba1a,
Txndc12, Txnrd1, Tyrobp, U2surp, Uba3, Ubap2l, Ube2l3, Ube2q1, Ubl5, Ublcp1, Ubxn1, Ubxn2a, Uchl5, Umps, Unc93b1, Vamp7, Vat1, Vav1, Vbp1, Vdac3, Vezf1, Vim, Vkorc1, Vps36, Vps37d,
Vwa5b2, Wdr45b, Wdr6, Wdr76, Wipf1, Wt1, Xpa, Xrcc2, Yif1a, Yme1l1, Zcchc3, Zcchc8, Zdhhc4, Zfand6, Zfas1, Zfp30, Zfp37, Zmpste24, Znhit2, Zyx

Gene set: Genes Up-Regulated In Expression In Striatum Of 7 Mon BACHD-deltaN17 HD Mice GSE64386
Study: GSE64386
